# CPC012 HT29 6H-BRD-K74761218-10.0

Organism: Homo sapiens
Source: Enrichr library LINCS L1000 Chem Pert
Set type: genes differentially expressed after treatment with a drug or compound
Resource: https://clue.io/

Up-regulated or higher (106):
DHRS12, ALDH7A1, DGCR8, ATF4, GGA1, CRH, PRCP, POU3F2, AKAP10, ARPP19, ALDH1B1, BIRC2, CCKBR, H2AX, DUSP1, CPNE6, DNMT3L, EPHA3, COL18A1, IKBKB, ALAS1, PPIG, PIK3R3, CEP85, TAF9B,
GNAI3, EVA1B, PLXNA1, ALDOB, ANXA2P2, ANKRA2, ADH5, C3orf36, HSPH1, PLEKHH3, CMA1, SDHAF3, CA14, C9ORF38, ETHE1, FBXO24, CDKN2A, ETV2, ISOC1, ASAP3, KIT, TJP1, ZNF586, DNAH3, GTF2H3,
AKR1C2, ACTN2, TAF7L, FZD7, DAG1, MELK, HTR5A, CDC25A, FRMPD1, CELSR3, CCNA2, CTBP1, CHIT1, CAPN9, ACSF2, CCDC144A, VWA7, HERC6, CD8B, AKR1C3, GLI2, APOE, CEACAM3, MAP3K4, C10orf95,
STK10, ZNF451, KDM5A, DMAC2, CASQ2, APOC4, KYAT3, ESRRA, ARHGAP28, CA12, AGPAT4, PROS1, BNIP3, ZNF821, PLS1, CTNNA1, CTSS, COL6A3, ANGPTL2, CACYBP, CA5BP1, CCNA1, ANXA7, GNAQ, MPIG6B,
NFIB, GNAI2, AKAP1, TEDC2, GYG2, GADD45A

Down-regulated or lower (61):
AGER, AKR7A3, ALDH3A1, AP3D1, ARHGAP25, ASGR1, BAHCC1, BCR, BFSP1, BLZF1, BTBD8, CDC14A, CDKN1C, CISD1, CLCNKB, COA1, CUL9, CYTH1, DAXX, DMAC2L, DOCK6, ELAVL1, EXOSC4, FKBP1A, GABRR2,
GAP43, GJB3, GPR137, HFE, HILPDA, HSPA1A, HTT, IFNA2, IHH, IL16, ITGA2B, KCNJ12, KCNK15, KRT19P2, KRT4, LILRB3, LRRC15, METRN, NOC2L, NOS3, NUSAP1, OR1A1, OSBPL1A, PCM1, PRR15L,
PSMB1, PSMD10, RAP2C, RFX5, SGF29, SMNDC1, STAT5B, TMCO1, TMEM161A, TUBB6, ZSWIM1
